# Eugenitol

Organism: Homo sapiens
Source: Enrichr library LINCS L1000 Chem Pert Consensus Sigs
Set type: genes differentially expressed after treatment with a drug or compound
Resource: https://maayanlab.cloud/sigcom-lincs/#/Download

Up-regulated or higher (247):
ACAT2 ACKR3 ADAMTS1 ADD3 ADGRF5 ADIRF AEBP1 AGTR1 AHNAK AKAP12 ALCAM ALPK1 ANO1 AP2M1 ARHGAP29 ASPN ATP8B1 AXL BCHE BCL11B BEX3 BGN C7 CALD1 CARHSP1
CASP2 CBR3 CCL18 CCL2 CCL8 CCND1 CD36 CDC45 CDH13 CDH6 CEACAM5 CEACAM6 CEP68 CHMP4A CHP1 CHST15 CKS1B CLEC11A CLEC2B CLEC3B CLGN CLIC4 CLIC5 COG2 COL10A1
COL3A1 COMP COX7A1 CRIP1 CRIP2 CRK CXADR CXCL10 CXCL11 CXCL14 CXCL9 CYP39A1 CYP3A5 DACH1 DBN1 DCN DEGS1 DIP2A DKK3 DLC1 DNAJA3 DNAJC12 DOCK4 DPYSL3 EEF1E1
EGF EGLN3 EGR3 EIF2S3 EIF5 ELK3 EPCAM EPS8 ETS2 F2R FA2H FANCI FAR2 FBN1 FBXW12 FCGR2B FCN3 FERMT1 FGL2 FHL1 FNBP1L G0S2 GALNT6 GCHFR GLCE
GMDS GNAI1 GPNMB GPX2 GREM1 GSTM3 HACD3 HAUS2 HHEX HLA-DPA1 HNRNPL HOPX HOXB7 HOXC10 HOXC6 HSPA12A ICAM1 IFI27 INHBA ITGAE ITGBL1 JUP KCTD12 KHDRBS3 KLF4
KLF9 KRT10 LIMS1 LSM5 LSM8 LUM LYRM4 LYZ MAF MAFB MAP7 MARCKS MCL1 MCUR1 METTL5 MFAP5 MGLL MOK MORC4 MPO MXRA5 MYL9 MYO1B MZT2A NGRN
NIT2 NNMT NOX4 NPIPB3 NPY1R NQO2 NUTF2 NVL PARP2 PCK1 PDAP1 PDE10A PDE1A PDLIM2 PERP PLAU PLIN2 PLN PLSCR4 PNMA1 PPA1 PRKCQ PRKCZ PRR11 PRSS21
PSMG1 PTGIS PTGS2 PTPRN2 PXDC1 RAPGEF5 RASA4 RBM3 RCAN2 RCN2 REEP1 RIN2 RNF128 RNF43 RPL26L1 RPL39L S100A8 SCARB2 SERPINB6 SERPINE2 SFPQ SFTPA2 SGK1 SKAP2 SLC20A1
SLC25A24 SLC35A3 SLC37A4 SLC3A1 SLC44A4 SLK SMAD3 SNRPD1 SNRPF SORD SPARC SPON1 STK10 SULF1 SYT1 TAGLN TCEAL9 TEK THBS1 THBS2 THY1 TIMP3 TIPARP TLR4 TM9SF3
TMEM204 TMEM47 TMEM50B TNFSF10 TOX3 TRAPPC3 TSPAN12 TSPAN7 TSPAN8 TSPYL5 TXNDC9 USP1 VNN1 WEE1 ZBTB20 ZFPM2 ZNF160 ZNF611 ZNF652 ZNF665 ZNF721 ZWINT

Down-regulated or lower (244):
CRABP2, SRC, MYL4, CSGALNACT1, RBP4, KIF1A, TTN, SPATS2L, PSAT1, PMEPA1, KLHL41, GPM6B, SLPI, WASHC4, G3BP1, LHFPL2, TRPS1, METRN, ATP2A2, SUB1, CKM, KRT23, TENM3, SEZ6L2, PBX3,
DNAJB9, CPB1, RTN2, FOXG1, IFITM3, TMEM158, UBE2G1, GLRX, ASNS, IGLL1, PNMA8A, COPS7A, TGM2, JUND, MMP7, RIMS3, FGB, LCN2, CRABP1, HP, NCOA1, DMPK, RIPOR2, PPBP, KRT14,
POPDC3, BPGM, VASP, GNAS, TNNT1, PHYH, OLFM4, ADA2, SLC14A1, GPR37, TPM3, ATP1A2, MSX1, EFR3A, MYL1, CLIC3, FNBP1, MLEC, PLVAP, WASL, SYNM, NLGN4X, DLK1, DHDDS, LSS,
TNPO1, MAMLD1, CRYAB, ITM2C, STC2, CHD7, CHRNA1, APOC3, BCAS4, PPP1CB, ACTG2, ENOPH1, EDN3, VTCN1, GABRP, TNNI1, STK26, DNAJB2, CLCN4, ACTC1, SORBS2, CXCL5, TRIB2, ACTN2, MB,
EIF2AK3, MYBPC2, WNK1, MUC5B, HERPUD1, SMPX, RNF167, SINHCAF, FNDC3B, AGAP1, CHI3L1, MET, SLC7A5, VLDLR, WNT5B, GPC4, PSIP1, IPO13, JCHAIN, CTSZ, CHAC1, STC1, SIRT3, TNNC1, EXT1,
KRT81, EIF1AY, CLEC2D, GPC3, MZB1, PRKCA, HMOX1, KCNJ2, TTC3, KDM5D, SFRP1, KRT7, SLC11A2, KRT5, APOC2, HSPA1A, KLK11, WFDC2, CD177, RAP2A, RFTN1, RAD21, MKRN1, DNAJB6, RRBP1,
HSPA13, PEG10, PRUNE2, PDE4DIP, VEGFA, AGT, SF3A2, ADIPOR2, VAMP1, PI3, TNNI2, RPS4Y1, TCF7L1, ZNF580, MYOZ2, TARP, SCGB1D2, FGG, COL9A2, PGBD5, LEFTY1, CREB3L2, HRK, CX3CR1, FABP7,
CAPN6, TNNC2, ADGRL2, NUCB1, CADM1, TTYH1, ZBTB16, KRT13, RYBP, SCPEP1, JMJD6, E2F2, HYOU1, YBX3, CSRP3, LDB3, NES, BIN1, CD70, IFITM2, PTN, KCNMB1, COL4A5, PADI2, BTG1,
EPHX1, CAP2, IGSF1, ITPKB, DHRS2, DHRS3, FZD2, FGA, TLE4, SERPINA3, FKBP11, APOA2, PAPSS1, SOX10, TF, ITM2A, MYBPC1, S100A11, ABL1, ATF4, SPINK1, HAS2, SH3BGR, CA3, TMEM255A,
KLK6, DES, ACTA1, LGALS1, ZBTB18, MYOT, GALNT1, S100P, MLF2, CHI3L2, TMPRSS3, TMEM38B, DENND1B, AMPH, TXNL4B, INHBB, PLEKHF1, MYBL1, COL4A6
